Organism: Homo sapiens
Source: Enrichr library Sciplex Drug Perturbation Signatures 2025
Set type: genes differentially expressed after treatment with a drug or compound
Resource: https://jaspar.elixir.no/

Up-regulated or higher (498):
ABCA3, ABHD18, ABHD3, ABTB2, ACBD3, ACOT7, ACTG1, ADAMTS14, ADAMTSL4, ADAR, ADCY7, ADD2, AFG2A, AHCYL1, AHI1, AKAP9, AKR7A2, ANK3, ANXA11, ANXA4, APBA2, APOBEC3C, APOO, APPBP2, ARHGAP1,
ARHGAP24, ARHGEF11, ARID3A, ARL8B, ASCC1, ASCC3, ASH1L, ASXL2, ATAD2, ATE1, ATF5, ATG13, ATG7, ATP11B, ATP1B3, ATP2A3, ATP5F1D, AVL9, BABAM2, BAZ1B, BCAS3, BCL2L1, BCLAF1, BCR, BFAR,
BLTP2, BRCA1, BRINP3, CA8, CADM2, CALR, CALU, CAMK2G, CAPNS1, CAPZA1, CAPZA2, CARD11, CASP8AP2, CBL, CBX5, CCDC91, CCT5, CD151, CDC14A, CDC42SE2, CDC45, CDH12, CDK5RAP2, CDKAL1, CDR2,
CENPP, CENPU, CEP152, CERS6, CFAP20DC, CFDP1, CHML, CIRSR, CKB, CLSPN, CLSTN1, CLTCL1, CNOT4, CNST, COP1, COPA, COPB1, CPEB3, CPED1, CR1L, CREB3L1, CREM, CSNK1G1, CSPP1, CTSB,
CYBRD1, CYP20A1, CYRIB, CYTH1, DCUN1D5, DDI2, DEK, DENND4A, DHRS3, DHX57, DIAPH1, DIAPH3, DLG5, DLK1, DMD, DNAH14, DNAJC6, DOCK2, DPY19L1, DST, DTL, DYNC1H1, E2F3, E2F7, EARS2,
ECE1, EDARADD, EEF2K, EIF2AK1, ELAVL1, ELOF1, ELOVL6, EMC3, EPB41, EPC1, EPS15, EXOC6, EXOSC10, EZH1, FAF1, FAM184A, FAM234A, FANCI, FARS2, FBXW7, FKBP5, FLNB, FSCN1, FTH1, FTL,
GABRG3, GALNT5, GAPDH, GART, GDA, GGNBP2, GIGYF2, GLB1, GMCL1, GNAS, GOLPH3L, GON4L, GSR, HEPH, HERC2, HERC4, HEXA, HIP1, HIVEP1, HIVEP2, HMBOX1, HNRNPF, HNRNPUL1, HSP90AA1, IARS1,
IBTK, IFT25, IGF1, IGF2BP2, IGF2BP3, IGF2R, INTS7, INVS, IPPK, IQGAP2, ITFG1, ITGA5, JARID2, JUP, KAT6A, KDM2A, KDM4C, KIAA0232, KIAA1958, KLHDC10, LAMP2, LARP1B, LASP1, LGALS8, LIN54,
LMBRD1, LMNA, LMO2, LOC112694756, LPGAT1, LRIF1, LRP10, LRP12, LRPPRC, LYPLA1, MACO1, MACROD1, MACROH2A1, MAD1L1, MAN1A1, MAP4, MAPK14, MAPK8, MAPK8IP3, MAST2, MAU2, MBNL1, MBOAT2, MBOAT7, MBTD1,
MCM9, MDN1, MEF2A, MELK, METTL2B, MFGE8, MFHAS1, MINDY2, MLEC, MMS22L, MORF4L1, MTMR14, MTPN, MUSK, MYH10, MYO19, MYO1D, MYO9B, NAMPT, NAP1L4, NAV1, NCALD, NDUFAF6, NDUFV1, NDUFV3,
NEBL, NEDD4, NFAT5, NIBAN1, NIN, NKTR, NLRP1, NMNAT1, NMU, NOL10, NOL11, NPAT, NR2C2, NRDC, NRIP1, NSD2, NSUN6, NUCB2, NUCKS1, NUDC, NUDT3, NUMBL, NUP205, NUP214, NVL,
OGT, OLA1, ORAI2, ORC3, OSBPL6, OSBPL8, P2RX1, P4HB, PACS1, PCMTD1, PCSK6, PDCD7, PDIA6, PDLIM5, PDS5A, PEAK1, PFKFB3, PFKFB4, PFN1, PGAP2, PGPEP1, PHF14, PHLPP1, PIGU, POFUT3,
POLE, POLK, PPARGC1B, PPM1B, PPM1F, PPP1R12A, PPP1R12B, PPP1R16B, PPP3CA, PRIM2, PRKAR2B, PRKCB, PRKDC, PRNP, PROC, PSEN1, PSIP1, PSMD2, PSPH, PTBP3, PTGES2, PTPRA, PTPRH, PTPRJ, QPRT,
R3HDM1, RAB10, RAB18, RAB31, RAB6A, RABEP1, RAD51D, RAD54L, RAP1B, RBBP5, RERE, RHAG, RHOBTB3, RLF, RNF111, RNF149, RNF24, RNF4, ROBO2, ROCK1, RORA, RPL11, RPL13A, RPL14, RPL32,
RPL35A, RPL5, RPLP1, RPS11, RPS17, RPS18, RPS2, RPS23, RPS5, RPS8, RPS9, RPSA, RRM1, RRP36, RUNX1, SACK1A, SAFB, SAMD4B, SBF2, SCG3, SEC22A, SEC24D, SEL1L3, SELENOI, SENP1,
SEPTIN6, SERP1, SERPINA2, SESN1, SFMBT2, SFTPA2, SIK3, SIN3A, SLA2, SLC12A9, SLC19A1, SLC22A23, SLC25A15, SLC25A21, SLC25A37, SLC29A2, SLC38A1, SLC5A3, SLC6A6, SLC7A5, SLCO2B1, SMARCC1, SMARCC2, SMC5, SMC6,
SMG1, SMG6, SMG7, SNAP29, SNX27, SOAT2, SORCS1, SORT1, SPAG9, SPATS2, SPIRE1, SPNS1, SPRED2, SQSTM1, SRSF10, SSBP2, SSH2, SSRP1, SSX2IP, ST3GAL3, ST6GAL1, ST7L, STAT3, STAU1, STAU2,
STMN1, STRBP, STX7, STXBP3, STXBP5, SUPT6H, SUPV3L1, SUSD1, SUZ12, TAC4, TBCE, TCF7L2, TFRC, TGFBR3, THRAP3, TIMELESS, TMEM123, TMEM41A, TMEM63A, TMOD1, TMT1A, TNFRSF1B, TNPO3, TOM1L1, TOP1,
TOR1B, TP53BP2, TPM3, TRA2A, TRAK1, TRAM2, TRAP1, TRIM27, TRIM38, TSR1, TTC19, TUBB6, TWSG1, TXNIP, TXNRD2, UBC, UBE2D3, UBE2G1, UBE2H, UBE2K, UBE2N, UBE4B, UBR4, UBR5, UEVLD,
UNC13D, USP34, UTRN, VIM, VPS13D, VPS45, VPS53, VWA8, WAC, WARS1, WASF2, WDFY3, WNT5B, ZDHHC14, ZDHHC3, ZER1, ZFPM1, ZFPM2, ZNF282, ZNF440, ZNF500, ZRANB2, ZSWIM6

Down-regulated or lower (499):
AAK1, AATF, ABCC1, ABCC5, ABL2, ACBD6, ACIN1, ACTN4, ACVR1, ADAM17, ADAMTS3, ADIPOR2, AGO2, AGPAT5, AHNAK, AIFM1, AK8, AKAP8, ALG13, AMOTL1, ANKHD1, ANKRD11, ANKRD36, ANO6, ANTXR2,
ARFGEF1, ARFIP1, ARHGAP6, ARHGEF6, ARID1B, ARL15, ASAP1, ASH2L, ASPM, ATAD2B, ATF7IP2, ATP2A2, ATP5F1C, ATP5MJ, ATP6AP1, AURKA, AZIN1, BLTP3A, BLVRB, BMAL2, BMPR2, BRAF, BRD4, BRWD1, BTBD7,
BUB1, CALN1, CANT1, CAPN2, CAPRIN1, CASS4, CCAR1, CCT3, CDC123, CDC27, CDK13, CDYL, CELF2, CENPE, CENPF, CFAP161, CFLAR, CHD1, CHD4, CHD7, CHD9, CHLSN, CLASP1, CLIC1, CLIP1,
CLNS1A, CMSS1, COASY, COG5, COLGALT2, COMMD1, COMMD10, CORO1C, CORO2A, CPEB1, CRBN, CRKL, CSDE1, CSE1L, CTBP2, CTDSPL2, CTNNA1, CTSC, CUX1, DARS1, DCAF1, DCAF17, DCTN4, DDHD1, DDOST,
DDX17, DDX56, DENND5A, DHRS7B, DHX15, DNAJC21, DNAJC7, DNM2, DOCK11, DSCAM, DYNC2I1, ECHDC1, ECPAS, EEF1D, EIF3A, EIF3H, EIF4G1, ELOVL5, EML4, ENO1, EPB41L2, EPC2, ERBIN, ESRRA, EXOC3,
EXOC4, EXT1, F2RL3, FADS2, FAF2, FAM133B, FAM168A, FASTKD1, FBXO34, FBXO42, FER, FGD6, FGF13, FHIT, FLNA, FLVCR1, FNBP4, FNDC3A, FNDC3B, FRS2, FUBP1, FXR1, G2E3, G3BP1, GALK2,
GALM, GATAD2B, GBE1, GCLM, GDI2, GLG1, GLYR1, GMDS, GNL2, GNS, GOSR1, GPATCH4, GPATCH8, GPC5, GPHN, GSTCD, GTF3C2, H2AC6, H2BC11, H2BC15, H3-3B, H3C4, H4C8, HBE1, HBG2,
HBZ, HDAC7, HECTD1, HECTD4, HERC1, HMBS, HMGCS1, HNRNPA3, HNRNPC, HNRNPD, HOMER1, HPRT1, HS2ST1, HS3ST3A1, HSP90AB1, HSPA5, HSPA9, IFT56, IGF2BP1, ILRUN, IMMP2L, INPP5B, INTS6L, IPO9, ITCH,
ITGB1, ITSN2, JMJD1C, JPT1, KANSL1, KATNBL1, KAZN, KDM3B, KDM5B, KIDINS220, KIF13A, KIF14, KIF20B, KIFAP3, KMT2A, KMT2C, KMT2E, KNL1, KNOP1, KPNA2, LARP1, LARS2, LDLR, LIMD1, LIMS1,
LNPEP, LRBA, LRRC69, LRRFIP1, LSG1, LSM14A, LYN, MACF1, MAML2, MAP2K1, MAP4K4, MAPK1, MAPK6, MAPKAPK5, MAPRE2, MARCHF6, MCF2L2, MDM4, MED13L, MEIS2, MEPCE, METTL15, METTL16, MKI67, MLLT10,
MMS19, MOB3B, MRPL13, MRTFB, MTCL2, MTDH, MTF2, MTMR1, MTOR, MVD, MYO18B, MYO3B, MYO6, MYO9A, MZT2A, NASP, NBAS, NCAM2, NCAPG, NCKAP1, NCOA2, NCOA3, NDFIP1, NEK1, NF1,
NFIA, NIPBL, NMT1, NOC2L, NPM1, NR2C1, NR6A1, NRF1, NSMCE2, NT5DC3, NUFIP2, NUP153, NUP210, OSBPL3, OXNAD1, P4HA1, PABPC1, PAICS, PAPSS1, PARK7, PCGF5, PDE3B, PDE4D, PDSS2, PELI1,
PEX6, PFKP, PHKB, PHTF2, PIBF1, PISD, PITPNB, PKM, PLD3, PLEC, PLEKHA5, PLEKHB2, PMEPA1, POGZ, POLR3A, POM121C, PPA2, PPHLN1, PPIB, PPP2R2D, PPP5C, PPP6R3, PRKCA, PRKCSH, PRMT9,
PRPF40B, PRR16, PRRC2A, PRRC2C, PSMD14, PSME4, PTH2R, PTK2, PTMS, PTPN11, PTPN12, PWWP3A, QRICH1, R3HDM2, RAB11FIP1, RAB8B, RABEPK, RALGAPA1, RANBP1, RANBP10, RANBP3, RANBP9, RB1, RBBP6, RBL1,
RBM12B, RBM26, RBM39, RBM4, RCL1, REEP3, RHEB, RHOA, RHOH, RIOK1, RPL10A, RPL15, RPL18, RPL19, RPL21, RPL23, RPL7L1, RPS15, RPS6, RPS6KA3, RREB1, RRP1B, RSF1, RSL24D1, RUSF1,
RYBP, SAMSN1, SBNO1, SCARB1, SCFD2, SEC14L1, SEC24B, SEPTIN9, SERBP1, SERF2, SETD2, SFPQ, SGMS1, SHLD2, SHTN1, SLC16A1, SLC20A2, SLC2A3, SLC30A6, SLC33A1, SLC39A11, SLC4A2, SLC7A11, SMARCA4, SMOC2,
SMYD3, SND1, SNX29, SNX8, SOS1, SOX6, SP3, SPG11, SPTAN1, SRPK1, SRRM1, SS18, SSR3, ST3GAL1, STAG2, STAMBP, STIP1, STON2, STRIP2, SUGP2, SZRD1, TAF2, TAF3, TAOK1, TBC1D32,
TBCA, TBL1XR1, TCF12, TENT4A, TET1, TFCP2, TGOLN2, THEM4, TLN1, TNFRSF10B, TNPO2, TNRC6B, TOP2A, TOP3A, TRIP11, TRIR, TRMU, TRNAU1AP, TSLIG1, TTC7B, TTF2, TUBA1B, TUBB, TUG1, TXNL1,
TYW1, UBA3, UBAP2L, UBE2G2, UBE2I, UBE2L3, UBE4A, UBP1, UBXN7, UCK2, URB1, USP12, USP15, USP3, USP32, USP6NL, USP9X, VAC14, VCF1, VPS13A, VTA1, WDPCP, WDR20, WDR44, WSB1,
WWC2, WWOX, XPO7, XPR1, XRN2, YIPF6, YY1, ZBTB44, ZC3H3, ZFAND3, ZFR, ZMYND8, ZNF146, ZNF207, ZNF280B, ZNF292, ZNF367, ZNF407, ZNF644, ZNF654, ZNF710, ZNF787, ZNF804A, ZZZ3

Set: K562 THIOTEPA 10UM 24H
